# FGFR2 ACTIVEMUTANT MOUSE GSE17916 SAMPLE 1895

Organism: Mus musculus
Source: KEA3, kinase perturbations GEO library
Content: genes that change after a single kinase is perturbed (GEO study)

Genes (305):
Aqp3, Penk, Alox12e, Anxa8, Msmo1, BC054438, Cyp4b1, Emp3, Cldn15, Csn1s2a, Nptn, Rab3gap1, Fibin, Arid2, Mpl, Ccdc80, Spns2, Slc46a2, Mrc1, Zfand2a, Neurod2, Cxcl2, BC026585, Paqr5, Aff2,
Syt6, Dmrt2, Iqub, Crym, Ptprz1, Ccdc175, Ky, Alox15, Or8g54, Prl7a2, Pdgfrb, 4930483K19Rik, Pcdhga10, Ddx25, Epn2, Neat1, Hoxaas2, Pmp22, Ankra2, Tgtp2, Clrn1, Vmn1r237, Ltf, Dkkl1, Slco6b1,
Cyp7b1, Htra3, Lgals3, Il17rb, Pcdhb20, Snx29, Nfkbie, Cuzd1, Piwil1, Ropn1, Ccn2, Sirt7, Mmp3, Tpst2, Pdgfrl, St6galnac5, Ark2n, Ttc29, S100a11, Slit3, Rnf133, Stpg1, Rtbdn, Ccl19, Or14j6,
Epgn, Hmga2, Brf2, Anxa3, Fam171b, Col3a1, BC006965, Chml, Clec2d, Cd74, S100a6, Fstl1, Mapkapk2, Adamts20, Ero1b, Efemp1, Mical2, Cyp2f2, Dlgap2, Pirb, Glb1l3, Rflna, Ptger4, Ccdc121, Inhba,
Slc11a2, Mest, Csn1s1, Il19, Pten, Cel, Siglece, Crim1, Glycam1, Npffr2, Thbs2, Mfap3l, Trim68, C1s1, Tmem89, Tfcp2l1, Pdlim4, Crabp1, BC038822, Prtn3, Trim55, Cbfa2t3, Radx, Muc4, Olfml3,
1700038P13Rik, Trim63, Sprr4, Ddi1, Tnfrsf18, P4ha2, 1700012B07Rik, Plbd1, Adamts2, Fndc1, Efnb1, Slc6a6, Lypd6b, Klf2, C530005A16Rik, Lrrc17, Mif4gd, Slco3a1, Rspo1, Or8g20, C2, Spp1, Serpine1, Rhbdd1, Pbp2,
Pgk2, Zbtb35, Aox3, Ugt2b34, Zfp383, Cxcl17, Pak2, Gdpd3, Speer4f1, Calr4, Serpinb5, Lum, Dcn, Klf4, Pitpnm3, Nr1i3, Ntng1, Cck, Dnm2, Ptprq, CML3, Cyp26a1, Adamts4, Rcor2, Slco2b1,
Slco1a1, 5830472F04Rik, Evx2, Col2a1, Tnip2, Ly6c2, Klk6, Evpl, Mxra8, Mup1, Gadd45g, Cntn1, Vit, Itga4, Cwh43, Bace2, Kif6, Usp43, Fcgbp, Ecrg4, Gabrq, Gsn, H1f8, Eva1c, Or51f2,
Ildr2, Nr2e1, Col1a2, Sh3pxd2a, Emb, Plekhn1, Utp14b, Lao1, Creb3l3, Dnajb8, Phyhip, Foxj3, Pou3f-rs1, Phospho2, Csn2, Klra15, Cpne1, Nr1h3, Pltp, Mrps17, Tspan17, Mageb16, Cisd1, Ifi205, S100g,
Hopx, Atp1b1, Clec3b, Ppp1r14c, Perp, Serpinb9d, Cxcl14, Ssc5d, Rap2a, Gata2, Duox2, Or52n3, Cysltr1, Spon1, Taf7l, Cdkn1a, Slco4a1, Ccn5, S100a4, C3, Vsig8, Lsp1, Slc39a14, Ly6e, 4930449I24Rik,
Pick1, Fscn2, Saa1, Dapk2, Magi2, Slc14a2, 9430037G07Rik, Saa2, Alg3, Zc3h12a, Sulf1, Ywhaz, Tsx, Hcfc1r1, Serpina3n, Egr1, Chdh, Lgr5, Tmprss4, Trim3, Thbd, Il36b, Or4k42, Lrrtm4, Retnla,
Celsr1, Btn1a1, Thoc3, 4833438C02Rik, Vamp1, Or7g25, Ankdd1b, Cfd, Igsf11, Bicc1, Apol7c, Pdik1l, Fhl5, Efcab3, Or6c5, Maob, Zfp640, Id1, Fabp4, Hp, Cox5a, Rgp1, Hey2, Slc9a4, Fads3,
Ccr2, Aire, Or52ae9, Adgre4, Nupr1
